Organism: Homo sapiens
Source: KEA3, L1000FWD kinase drug targets library
Content: genes that change under drugs that target the kinase (L1000)

Genes (429):
ANPEP, GSE1, ERBB2, MEF2C, CLIC4, ASNS, TFF3, FHL2, TFAP2B, CCL20, CAST, PPP1R3C, PMAIP1, IRS1, NXN, SLC12A2, TNFRSF12A, MT1F, MAFF, TFAP2A, ANKRD10, FOSB, MDK, IER2, CYP4B1,
DCLK1, SPRR1B, SLC7A11, NFATC3, STAT3, FGFBP1, SCG2, SMAP1, KIF20A, CCDC85B, CD1E, MGLL, CPS1, NNMT, ATXN1, SRPX2, SPARC, PSD3, HMGA2, CDCA8, CELF2, TNNT1, ALDH1A2, CCNG2, SACS,
CALML3, KCNMA1, KRT17, EGR3, CYBRD1, RRM1, TSPAN8, CEACAM5, ABCB6, XIST, CLDN10, MAP1B, LRRC17, AMIGO2, ALDH4A1, LRRN3, ZNF652, GNE, TSPAN5, NRIP1, JUNB, SPRR2B, ATP2B4, EFNB2, HPGD,
MYH11, APPL2, PLK1, EPHA2, PEA15, MUC5B, FOLR1, DDX3Y, LY6D, HSPA6, MYCN, PMEPA1, TMEM45A, PTGDS, RDX, MXRA5, IGFBP2, COX7A1, ASMTL, PCCA, PTK2, TFF1, PITPNC1, TCF7, PROM1,
CDS1, DUSP6, RGS4, AREG, NT5E, CFTR, RGS5, CD55, VAMP8, MEIS1, GRK5, FBXO21, RAPGEF5, ABCD3, ALOX5AP, FPGS, TNFRSF17, KDELR3, DGCR2, LDLR, BST2, FOXJ3, PRSS3, OXTR, ISG20,
FN1, MGP, CCNI, PRKCI, GRAMD2B, TRIB2, CHI3L1, HES1, FABP4, CD1D, GJA1, COXFA4L2, H2AX, TRIB1, CPA3, YTHDF1, COL6A2, CPE, TSPAN13, MAN1A1, SELE, FOS, BDH1, ABHD4, ALDH6A1,
KDM5D, CST1, GDE1, ATP2B1, POPDC3, HBEGF, UNC119B, DNMBP, FLRT3, PDE8B, CREB1, TLE2, MACF1, IGHM, KLF4, SRGN, DCBLD2, XYLT1, SRSF6, LXN, PBX1, RNASET2, LRRFIP1, CD58, IER3,
BCL6, COCH, IL1R2, ADORA2B, TFPI2, PI3, AKAP7, SPAG4, IL17RB, CCN2, MIR22HG, G6PD, GNA14, SLC1A3, LEF1, NEBL, MICAL2, PLAT, ZFP36, FGL2, COL4A6, CCND2, NFE2L3, CD99, HK2,
F2RL1, VCAM1, SPINK1, CEACAM1, AGTR1, MBOAT7, IDH1, NAMPT, USP13, NBEA, ALDH1A3, CEACAM6, SYT1, RARRES1, ETV5, GAS1, MAMLD1, ABAT, VCAN, SPRR3, JAM3, DUSP4, RRAD, PCOLCE2, NQO1,
OPTN, KRT6B, SAT1, MAPKAPK5, WWC1, FGF13, GSTP1, PTGER2, CBS, MYC, ANO1, CD9, TM4SF1, EIF1AY, PLAU, NIBAN1, SHB, DUSP5, OAT, CEP170, EPS8, GCLM, MAOA, KCNJ16, STAT4,
DSC3, SMAGP, KMO, RBPMS, CRYAB, CPNE3, GLOD4, DHRS7, OXA1L, KAZN, MMP11, SMAD3, LSR, NTRK2, PDGFRL, PFDN2, PTN, CADM1, RELB, PLCB4, RAB40B, FADS1, SYBU, PLAUR, ELK3,
INPP1, PSG5, CRIP1, TUSC3, ARGLU1, TMPRSS4, EGLN3, VTCN1, CAND1, EGR1, RGS1, PLPP1, TGFBR3, SERPINE1, SOCS2, EREG, PEG10, TGFBI, STC1, PLN, SPRR1A, EPAS1, RHOBTB3, SPTBN1, DDIT4,
PLK2, KLF2, VIM, DYNC1I1, INHBA, UPP1, DENND1B, LYZ, DSP, ICAM2, ITGA6, CCND1, NEK7, TOP1, TSPYL5, PON2, SRSF7, PER2, LAMA4, PECAM1, CHST15, ODC1, PDLIM4, ALDH2, LAMC2,
CXCL1, NETO2, PHLDA1, MALL, MYB, SDC4, EFNB3, HGF, SRRM2, ISL1, CALR, DST, DEPTOR, PLAAT3, CEBPB, GRB7, SVIL, SORD, GBP1, SOX9, NID2, SPRY2, TGFA, HLA-DQB1, CAB39,
LIF, BIK, COL4A5, FBLN2, GPM6A, LAPTM4B, PPP2R3C, FOSL1, SFRP1, FOXO3, MME, TOX3, SLC20A1, AGT, ITGA4, SPRY4, CALB1, MMP9, PHLDA2, MATN2, GSPT2, CYBA, CHSY1, GPM6B, CDK14,
SLC35G2, THBD, IL6ST, GPRC5A, PTPRM, GRAMD1C, VEGFA, CHRNA3, GFPT2, CCNL1, PRR7, DDX5, GALNT3, GATA6, SLIT2, FABP5, COBL, GEM, TRD, PDIA3, PROCR, PIK3CA, FGFR2, CA12, FCGRT,
SLC2A5, PSAT1, EIF2AK2, ENC1, DLST, DUSP7, HNMT, TIAM1, TRDV3, GRAMD1B, CDH6, GPNMB, LPL, TRIM14, HPCAL1, RPS6KA1, FTH1, RAD21, COL1A2, CMAHP, NRCAM, MMD, ZW10, RPS4Y1, ASS1,
PAWR, KRT7, ZMAT3, JAG1

Set: MAPK1 CPC006 HCT116 6H:BRD-K93725829-001-01-2:0.5
